# Evaluation Hsp90 Expsosure Immune GSE113465 1

Organism: Homo sapiens
Source: Enrichr library RNAseq Automatic GEO Signatures Human
Set type: genes differentially expressed between conditions of a GEO RNA-seq study

Up-regulated or higher (250):
ABCA6, ABHD3, ABHD5, ABTB3, ADGRE3, AGO1, AHSA1, AL135787.1, ANKRD9, ANXA1, AP3M2, AQP3, AQP9, ARHGEF7, ARRDC3, ATG2A, ATP8A1, AUTS2, BACH2, BASP1, BEND4, BEX3, BRD8, BST2, BUB3,
C14orf132, CACYBP, CAMK4, CCDC117, CCR4, CCT3, CD5, CD55, CD7, CDKN1B, CEMIP2, CENPC, CEP135, CEP152, CH507-42P11.8, CHD3, CHORDC1, CLK1, CLSTN3, CNOT6L, CREM, CRYZ, CTSK, CXCL16, CXCL8,
CXCR4, CYTH3, DDX23, DEDD2, DHRS9, DNAJA1, DNAJA4, DNAJB1, DNAJB2, DNAJB4, DNAJB6, DPEP2, DPP4, DSC1, DUSP16, EIF1AD, EIF4A2, EIF4B, ENC1, EREG, ERN1, F11R, FAAH2, FBXW7, FKBP4,
FOSL2, FTH1, FUBP1, FXR1, FYN, GABARAPL1, GCC2, GCNT4, GJB2, GKAP1, GNL1, GPA33, GPBP1, GPR157, GPRASP1, GTF3C3, GTPBP1, H2AC6, HABP4, HMGB2, HNRNPDL, HPCAL4, HSP90AA1, HSP90AA6P, HSP90AB1,
HSP90AB2P, HSPA1A, HSPA1B, HSPA8, HSPA9, HSPD1, HSPE1, HSPH1, ICAM3, ICOS, IGFBP4, IGSF9B, IL1R1, IRS2, JMJD6, JMY, JOSD1, KCNE5, KDM3A, KIAA1143, KL, KLF2, KLF3, KRT1, KYNU,
LEPROTL1, LMBR1L, LPCAT1, LRIG1, MADD, MAP4K4, MARCHF5, MBOAT7, MCM6, MEF2D, MET, MS4A4A, MUM1, MXD4, NFRKB, NR4A2, NSUN7, NUDC, NUP210, P2RY10, P2RY8, PABPC1, PABPC4, PBXIP1, PDE3B,
PDE4B, PDE4D, PDE4DIP, PDE7B, PECAM1, PELI2, PER1, PFKFB3, PGAP1, PGGHG, PIK3R1, PLEKHG2, PMPCB, PRKCSH, PRPF3, PRPF6, PTGES3, PTOV1, RANGAP1, RBM23, RGPD1, RGS1, RGS2, RHBDD2, RNASE4,
RP11-411B6.6, RUBCN, RUBCNL, SARAF, SART3, SAT1, SCN3A, SECISBP2L, SESN3, SETD1B, SF1, SFXN1, SIPA1, SIPA1L1, SIRAL2, SLA2, SLC16A10, SLC1A2, SLC22A17, SMCHD1, SOD1, SOD2, SORL1, SPARC, SPINDOC,
SPOCK2, SPON1, SRRM1, ST13, ST6GALNAC2, STARD5, STIP1, STK4, SUGT1, SUN2, SYNM, SYTL3, TBC1D8, TBC1D9, TCP1, TCTN2, TENT5C, THBS1, TKT, TKTL1, TLK1, TM4SF19-DYNLT2B, TNFAIP3, TNFAIP6, TNFRSF13C,
TSPAN18, TSPYL1, TSPYL2, TSPYL4, TTYH2, TXLNB, UBE2B, UBXN1, USP11, USP36, VCAN, VMO1, VNN1, VNN2, VNN3P, WHRN, ZBED6, ZBTB18, ZBTB4, ZEB1, ZHX2, ZMYND15, ZNF483, ZNF816-ZNF321P, ZRSR2P1

Down-regulated or lower (250):
PDIA4, KLRD1, CCR5, C1QC, GIMAP8, C1QB, KMO, EGR2, PSMB9, HLA-DQA1, TRIM69, CD276, NFKBIA, STEAP4, PTGER2, AP1S2, SH3BP2, CYP4V2, SMPD3, DUSP6, HLA-DMA, CALR, KCNJ2, NFE2L3, RAB31,
TNFRSF9, KLF10, MYOF, PLA2G4A, GZMK, HLA-DQB1, SPRED1, BLNK, LGALS3, XAF1, TIFAB, XXBAC-BPG32J3.22, GAS6, FUCA1, CLC, IRF5, FBP1, IFI44L, NABP1, XBP1, TAF4B, CD180, MAT2A, RAP1GDS1, FAM20C,
MANF, HIVEP3, MILR1, FLVCR2, RFX5, SHLD2, PTPN6, CARD9, LRRN3, FCN1, PSTPIP2, GCNT1, NRP1, ADK, RUNX1, ITPR2, IGSF6, NEK6, AHRR, ALOX5AP, TLR7, XCL1, C2, MS4A6A, KCTD12,
CCL4L2, VARS1, PDK4, CCR2, NLN, PEA15, RHOU, TPM4, SEMA6B, PARP9, TSPAN13, HLA-DPB1, CLCN4, ACTB, HLA-DQA2, S100A8, GPR82, LONRF1, FCRL1, STAB1, SECTM1, STAT1, KLRC1, SQOR, CD163,
CIITA, F13A1, IRF1, NFXL1, PDIA6, UCP2, TNF, RGL1, ALOX5, SPRY2, ARHGAP10, NAIP, LGALS3BP, CLEC4C, HLA-DRB6, FMNL3, ZC3H12C, VASH1, FGL2, LPL, PPP1R14B, GCSAML, CX3CR1, MYO1E, FGD2,
OLR1, TYMP, SMAD7, SHTN1, IFNGR2, EPHB2, UBASH3B, IFIT3, HLA-DRB1, MGLL, CYP1B1, VASP, DAPK1, SNTB1, EGR3, LILRB1, GAPT, SIGLEC1, MYC, GPR68, CCDC170, ENPP2, SLC1A3, HLA-DRB3, FOS,
NAPSB, CTNS, ALCAM, APOL4, VSIG4, P2RY6, ST8SIA4, CMKLR1, TLR2, MAP1A, IRF8, JCHAIN, BHLHE41, HSPA5, FKBP5, LILRA4, CD84, CD74, NCF1, OAS3, TNS1, SQLE, DOT1L, TRERF1, SLC27A3,
SLC36A1, HLA-DPA1, LGALS9, CXCR2P1, SAMD9L, CCL4, DHFR, CCDC88A, CD36, LPAR6, FBXO6, HK3, BHLHE40, CCNYL1, S100A4, P2RY13, CD163L1, PSME2, HLA-DRA, HAPLN3, CISH, SLCO2B1, CALHM6, MAFB, NRROS,
PIK3AP1, C1QA, NHSL2, CAMK1, OSBPL1A, ARPIN, CCL3, CLEC10A, PLEC, ID2, RAP2A, SDC3, UBE2J1, RCBTB2, FCGR2B, HLA-DOA, ARHGAP31, TRDC, EPSTI1, XCL2, GGT5, RASSF4, CXCL10, ALAS1, SASH1,
SPIB, LHFPL2, TRPM2, EGR1, SUSD1, PPARGC1B, PIM2, S100A9, GBP1, LACC1, LMO2, GATA2, ADAP2, AIF1, FGR, CST3, LAIR1, ABI3, TAP1, CCR1, ADGRE5, DAB2, LAP3, FCRL3, ARHGEF10L

Study: GSE113465
